Gene list: BF-02-AC95_1uM
Species: Homo sapiens
Database: Harmonizome dataset NIBR DRUG-seq U2OS MoA Box Gene Expression Profiles
Description: Dose=1uM, 3,3'-((Propane-2,2-diylbis(2,6-dibromo-4,1-phenylene))bis(oxy))bis(1-morpholinopropan-2-ol), beta-Amyloid (Abeta) Aggregation Inhibitors targeting APP (Novartis, 3090938)
Link: https://pubchem.ncbi.nlm.nih.gov/compound/3090938
Set type: drug perturbation
Association: gene-drug perturbation associations by differential expression of gene following drug perturbation
Measurement: gene expression by RNA-seq

Increased expression (2):
BTBD8, RPL35

Decreased expression (2):
- RNF44 (ring finger protein 44)
- PEX16 (peroxisomal biogenesis factor 16)
